CPC013 ASC 24H-BRD-U44700465-10.0
Homo sapiens, Enrichr library LINCS L1000 Chem Pert

Set type: genes differentially expressed after treatment with a drug or compound
Resource: https://clue.io/

Up-regulated or higher (35):
- DUSP7 (dual specificity phosphatase 7)
- ZBTB35 (zinc finger and BTB domain containing 35)
- BNC2 (basonuclin zinc finger protein 2)
- LIMK2 (LIM domain kinase 2)
- DHRS12 (dehydrogenase/reductase 12)
- ANKRD12 (ankyrin repeat domain 12)
- AQP1 (aquaporin 1 (Colton blood group))
- GP9 (glycoprotein IX platelet)
- ALOX5AP (arachidonate 5-lipoxygenase activating protein)
- ISL1 (ISL LIM homeobox 1)
- IFNA2 (interferon alpha 2)
- EP300 (EP300 lysine acetyltransferase)
- GCAT (glycine C-acetyltransferase)
- GPATCH8 (G-patch domain containing 8)
- NRTN (neurturin)
- ZNF862 (zinc finger protein 862)
- GTF3A (general transcription factor IIIA)
- ARID1A (AT-rich interaction domain 1A)
- ACADL (acyl-CoA dehydrogenase long chain)
- CLN3 (CLN3 lysosomal/endosomal transmembrane protein, battenin)
- ATP6V1C1 (ATPase H+ transporting V1 subunit C1)
- CD86 (CD86 molecule)
- MVB12B (multivesicular body subunit 12B)
- ADARB1 (adenosine deaminase RNA specific B1)
- NTRK2 (neurotrophic receptor tyrosine kinase 2)
- ARID3B (AT-rich interaction domain 3B)
- NRSN2 (neurensin 2)
- CRB1 (crumbs cell polarity complex component 1)
- LYRM9 (LYR motif containing 9)
- CD8A (CD8 subunit alpha)
- C6orf62 (chromosome 6 open reading frame 62)
- DPT (dermatopontin)
- COPS8 (COP9 signalosome subunit 8)
- CD81 (CD81 molecule)
- GM2A (ganglioside GM2 activator)

Down-regulated or lower (43):
ACTG1 ADH5 APC2 APMAP BEX4 BZW1 CDC14B CDC20 CEP76 CFLAR CHEK1 COPS7B COPS8 CPD CSTF1 ENPP1 ERAL1 FGA GHR GMNN HFE HLA-DRA INF2 ITCH JMJD7
KCNMA1 KLHL9 KXD1 LDAH NKAPD1 PAX4 PIGF PLCE1 POLE2 PPP1R7 PTPRC RBM15B RFC2 RGS9 TMEM230 WASHC3 ZNF329 ZSCAN12
